Organism: Homo sapiens
Source: Enrichr library LINCS L1000 Chem Pert
Set type: genes differentially expressed after treatment with a drug or compound
Resource: https://clue.io/

Up-regulated or higher (7):
ACAA2, C2CD5, CCND2, NCR3, NOTCH1, RAD50, TAF1A

Down-regulated or lower (11):
ABCE1 ASAP3 CCDC91 CD4 CNOT3 CNOT8 HOXB8 IFI44L IFT81 MPP3 TCFL5

Gene set: CPC014 MCF7 6H-hy-70061-10.0
